Organism: Homo sapiens
Source: Enrichr library Kinase Perturbations from GEO
Set type: genes differentially expressed after knockdown, knockout, mutation or overexpression of the named gene
Resource: http://www.ncbi.nlm.nih.gov/geo/

Up-regulated or higher (300):
ABCA10, ABCB7, ABL2, AIMP1, AKAP8, AMELX, ANGPTL2, ANKLE2, ANXA4, AOPEP, ARHGAP10, ATF4, ATG16L1, ATG4D, ATP2C1, ATRAID, C14orf119, C1orf74, CALU, CAMLG, CCDC198, CCDC6, CCDC90B, CDADC1, CDC42,
CDC42EP4, CDC50A, CEBPZ, CGGBP1, CHPF2, CHTOP, CIAO2A, CLCN3, CLPP, CNDP2, COG5, COPS6, CORIN, CPN2, CREB3L2, CXCR2, DCTN6, DDX50, DDX54, DHX8, DLG5, DNAH2, DPF3, DPH2, DZIP1,
EDA, EEF1D, EIF1B, EIF2B4, EIF3D, EIF4B, ELF3, EMC8, ERO1B, EXOC6B, EZR, FAHD1, FAM133B, FAM149B1, FAM168A, FASTKD5, FBXL20, FGF23, FHIP1B, FHIT, FLNB, FRMD4A, FRMD5, GABRQ, GANAB,
GARRE1, GAS2L3, GDE1, GGCT, GIMAP4, GLO1, GOLM2, GPAT4, GPN3, GPT2, GRPR, GZMM, H2BC7, HACD1, HIF3A, HLA-DMA, HMCES, HMGCL, HMOX2, HNRNPA2B1, HSF2, HSPA8, IDS, IFITM2, IFNW1,
IGLC1, IL12RB1, ILK, INPP5E, ITGB1BP1, ITPA, ITPRIP, KATNBL1, KCNT1, KDELR2, KDM4A, KIAA1328, KIF13B, KIF3C, KIRREL1, KPNA2, KRT18, KRT8, LGALS3, LPCAT4, LPIN1, LRP5L, MARK1, MAVS, MBD4,
MC3R, MEMO1, MGME1, MKRN2, MLF1, MMADHC, MOB3B, MR1, MRM1, MRPL10, MRPL9, MRPS15, MTRES1, MTRF1L, MUS81, MYO19, NDFIP1, NDUFA12, NDUFB11, NECAB3, NFASC, NID2, NOP10, NT5DC1, NTRK3,
NUDT2, NUP54, NXPH3, ODF2L, OPA3, OSTF1, PAIP2, PAK1, PCBP1, PCTP, PDIA6, PDZD11, PELO, PGS1, PHAX, PHC2, PHF13, PITX3, PLXNC1, PMM2, POLG, POLR2G, POP5, PPA2, PPIH,
PPP1R15B, PPP1R8, PRDM5, PRMT2, PRMT6, PRPF31, PRPF38B, PRR7, PRSS27, PSMA1, PSMA5, PSMB1, PSMB5, PTBP1, PTBP2, PTP4A2, PTRH2, QARS, RAB2A, RAD52, RANBP10, RANBP17, RASGRP3, RAX2, RBM10,
RBM15B, RCAN3, REXO2, RFX7, RHOQ, RLBP1, RNASE1, RPL10A, RPL3, RPL34, RPL7, RPS16, RPS24, RPS27L, RPS3, RPS9, RPUSD4, RSRC1, RTBDN, RWDD3, SCO2, SCYL3, SDHAF2, SETD1B, SF3B1,
SH3BGR, SHTN1, SLC20A2, SLC22A12, SLC23A2, SLC25A12, SLC25A3, SLC5A4, SLC68A1, SLC9A5, SLTM, SMC1A, SMIM13, SNRNP40, SNX17, SOD1, SOX2, SP1, SPTBN1, STUB1, TAF9, TAPT1, TBL3, TBX19, TDP1,
TEP1, TEX10, THBS3, THOC5, TICAM1, TIMM10B, TIMP3, TIPRL, TMA7, TMED1, TMEM53, TMEM70, TNFRSF4, TOMM7, TONSL, TPI1, TRAF3IP2, TRANK1, TRAPPC3, TRPM2, TTC1, TUBGCP4, TUT1, UBE2E3, UBE2K,
UBE3B, UIMC1, UNC13A, UPF2, UQCRQ, USP47, UTP11, VANGL2, VAPA, VPS13C, VPS26B, VPS29, VPS52, VWA5A, WASF1, WDFY1, WRAP53, WWP1, YBX3, YIF1A, YY1, ZC3H13, ZFAND1, ZFHX3, ZNF668

Down-regulated or lower (300):
AARS2 ABCC6 ACAD9 ACSS2 ACTR3C ADGRE1 ADGRG1 AKAP19 ALAS1 ALG9 AMFR AP2A2 AP3S1 APBB2 AR ARF1 ARFGAP3 ARL5B ARMC10 ASPH ATE1 ATP5F1C ATP5PF ATP6V1G2 B3GALT6
BAIAP2L2 BCAN BID BRPF3 CADM1 CAP2 CAST CAV1 CCND3 CCT6A CD1B CD276 CD3D CD40LG CDK6 CERCAM CETN2 CHCHD2 CHMP2A CHRNA4 CISD2 CLASRP CLEC11A CLMP COL9A2
COP1 COX15 COX16 COX6B2 COXFA4 CRCP CREB1 CRISP3 CYFIP1 DCTN3 DEF8 DHRS1 DHRS4-AS1 DHRS7 DNAH5 DNAJB12 DOCK1 DRAM1 DRICH1 DUSP26 DYRK1A EAPP ECHDC2 ECI1 EEF2K
EFHD1 EGLN1 EIF1AX EIF4G1 EIF4H EIF5 ESAM ESYT2 FAM204A FARSB FBXO27 FKRP FLNC FLT3LG FMNL2 GABARAPL2 GALNT10 GATC GDAP1L1 GDF2 GJB3 GPR37L1 GRIN2A GTF3A GTPBP1
H3-3B HAT1 HELZ HGF HILPDA HOXB5 HS1BP3 HSF4 IGFLR1 IKBKG IL15RA INHBC INO80D INPP1 INPP4A INTS3 ITGB2 KAT8 KDM4B KIF13A KLHL18 KMT2D L2HGDH LCLAT1 LEPROTL1
LETMD1 LGALS8 LOC100128398 LRRC8D LRTOMT LYSMD1 MAPK4 MAPK8IP1 MAPKAP1 MCAT ME3 MEAK7 MESD METRNL METTL2B MIGA2 MOBP MPC1 MPZ MRPL57 MRPS14 MTCH2 MTDH MTURN MYADM
MYH7B MYLK2 NAA20 NAA35 NAGA NAV1 NCOR1 NDUFA7 NDUFS8 NECAP1 NIPAL3 NKAIN1 NOL11 NOL9 NPTXR NUCB1 ODC1 ODR4 OR7A5 PARK7 PAX9 PCDHGA1 PCDHGA7 PCYT1A PDHB
PDX1 PGPEP1 PHB2 PI4KA PLAGL2 PLD5 PLPP1 POLR3A POLRMT PPIP5K2 PPM1A PPM1F PPM1G PPP2R2D PPP2R5C PRRG4 PSIP1 PSMA4 PSMC5 PSMD1 PSMF1 PTPRA PTTG1IP PUM1 PXYLP1
PYGB PYM1 QDPR RAB2B RABGEF1 RAPGEF1 RBM4 RDH13 RDH8 RFK RGS19 RIC8A RITA1 RNASEH1 RNASET2 RNF122 RNF139 RNGTT RPL13P5 RPL18A RPL32 RPL35A RPS11 RPS12 RPS13
RUFY2 S100A7 SBF1 SEPTIN2 SEZ6L2 SH3GLB2 SIRAL2 SLC10A7 SLC2A4RG SLC35B1 SLC35G2 SLC39A11 SLC9A8 SNRPD2 SNRPF SNRPN SNW1 SNX24 SOS2 SPCS2 SPEF2 SREBF2 SRP72 ST7L STK32B
SULT1C2 SYN1 SYVN1 TAF15 TAF6 TAF6L TANGO2 TAOK2 TBPL1 TCF7L1 TCTN2 TEAD1 TERF2IP TGS1 THEM4 TMED9 TMEM127 TMOD3 TNNC1 TNRC6A TNRC6B TOMM20 TPT1 TRNAU1AP TTC4
UFSP2 UPB1 UPK3B UQCRC1 USP11 USP13 USP22 VAC14 VBP1 VIM VWA7 WNK4 ZBTB34 ZFYVE26 ZHX3 ZMAT2 ZMIZ1 ZNF451 ZNF552 ZNF592 ZNF692 ZNF750 ZP4 ZSWIM1 ZSWIM6

Gene list: ABL1_knockdown_100_GSE27869
Study: GSE27869
